Organism: Mus musculus
Source: Enrichr library Microbe Perturbations from GEO
Set type: genes differentially expressed after infection
Resource: http://www.ncbi.nlm.nih.gov/geo/

Up-regulated or higher (305):
Ifit1bl2, Ly6m, Lypd8l, Acod1, AI607873, AI747448, Ak4, Alg8, Apaf1, Apobec3, Apod, Apol10a, Apol6, Aqp4, Art2a, Art2b, Asf1b, Asns, AW112010, B3galt5, Batf2, BC023105, BC025446, Bcl3, Bst1,
Bub1, C1ra, C1rb, C1s1, C3, C4a, Casp4, Ccl2, Ccl3, Ccl5, Ccl7, Ccl8, Ccnd1, Ccr5, Cd14, Cd274, Cd38, Cd74, Ceacam20, Cep55, Cfb, Chi3l1, Ciita, Cldn2, Clec4e,
Creld2, Crxos, Csf2rb, Csprs, Ctnnal1, Ctsc, Cxcl10, Cxcl5, Cxcl9, Cybb, D17H6S56E-5, D730005E14Rik, Ddah1, Ddx39a, Dhrs9, Dtx3l, Duox2, Duoxa2, Egln3, Ereg, Fcer1g, Fcgr1, Fcgr3, Fcgr4, Fut2,
Fut2b, Fxyd5, Galnt3, Gatm, Gbp11, Gbp2, Gbp2b, Gbp3, Gbp4, Gbp5, Gbp6, Gbp7, Gbp8, Gbp9, Gda, Gsta5, Gm11545, Gm12185, Gm12250, Gvin2, Gm4841, Iigp1c, Gm5431, Gmppb, Gna14,
Lilrb4b, Gpr141, Gsap, Gk, H2-Aa, H2-Ab1, H2-DMa, H2-DMb2, H2-Eb1, H2-Q6, H2-T24, H2-T22, Herc6, Hif1a, Hk2, Hsp90aa1, Hsp90b1, Hspa5, Hsph1, Hyou1, Icam1, Ido1, Ifi203, Ifi205, Ifi27l2a,
Ifi44, Ifi47, Ifit1, Ifit2, Ifit3, Ifitm1, Ifitm3, Ifitm6, Ifng, Igsf6, Iigp1b, Il18bp, Il1a, Il1b, Il1rn, Il2rg, Il33, Il4ra, Inf2, Irf1, Irf8, Irgm1, Irgm2, Kif23, Klk1b24,
Lap3, Lcn2, Lgals2, Lilrb4a, Lrg1, Ly6c1, Ly6e, Ly6f, Ly6i, Ly6a, Ly86, Manf, Mfsd2a, Mif, Mlkl, Mmp10, Mmp13, Mmp3, Ifi211, Mpeg1, Ms4a4a, Ms4a4c, Ms4a6b, Ms4a6c, Ms4a6d,
Mst1r, Myd88, Nampt, Nfil3, Nfkbia, Nlrc5, Nlrp9b, Nme1, Nos2, Oas2, Oasl2, Or10d4b, Osmr, P4ha1, Parp14, Pcsk9, Pdia6, Pfkp, Pglyrp1, Pgs1, Phf11a, Phf11d, Pilra, Pim1, Pira2,
Pirb, Pla2g12b, Pla2g2a, Pla2g5, Pla2g7, Plaat3, Plac8, Plaur, Pld4, Plek, Plet1, Pnpla1, Prss27, Psat1, Psmb10, Psmb8, Psmb9, Ptk6, Ifi213, Ifi209, Rab32, Raet1b, Rdh16, Rdh18-ps, Reg3b,
Reg3g, Ripk2, Ripk3, Rnf125, Rnf19b, Rnf213, Rrm2, S100a14, Saa1, Saa2, Saa3, Samhd1, Sbno2, Scn3b, Sdf2l1, Sell, Serpina3f, Serpina3h, Serpina3n, Serping1, Sidt1, Slamf8, Slc13a1, Slc13a2, Slc16a3,
Slc37a1, Slc39a10, Slc49a4, Slc51b, Slc5a9, Slc7a11, Slfn1, Slfn2, Slfn4, Slfn8, Smpdl3b, Snx10, Spink1, Srm, Stat1, Stat2, Sting1, Stip1, Stom, Sval1, Tap1, Tapbpl, Tat, Tc2n, Tfrc,
Tgm2, Tgtp1, Themis2, Tifa, Tmem50b, Tnf, Tnfaip2, Tnfaip3, Tnfrsf14, Tnfrsf1b, Tnfsf10, Tnip3, Trafd1, Trgv2, Trim15, Trim30a, Trim40, Tyrobp, Ube2l6, Upp1, Usp18, Vcam1, Vnn1, Wars1, Wfdc17,
Xaf1, Xdh, Zbp1, Zc3h12a, Zdhhc13

Down-regulated or lower (295):
Hint3 Tagln Aspn Cfl2 Npc1 St3gal5 Pln Sdc2 Gm5617 Bmp2 Tmem47 Tgfb1i1 Lpl Dio1 Cyp3a13 Pm20d1 Nr3c2 Entpd5 Irf7 Ggh Cyp4f13 Aoc1 Mier3 Des Pdk2
Myl9 Cdc14a Trpv6 Coq8a Riok3 Chrm2 Lrrc8b Mfap4 Stard5 Tcn2 Slc24a3 Cldn4 Sgk1 Dpyd Cpn1 Clybl Ces1g Smpx Slc23a2 Tmem117 Ttr Slc27a2 Gclm Phyh Otc
Abcb1a Vwa8 Gstm2 Chp2 Retnla Ank Ahcy Pdlim3 Rhod Neu1 Nbeal1 Maob Dpt Ces2g Gm5177 Plpp1 Sack1b Reep6 Selenbp2 Cmtm8 Mcoln1 Adra2a B3gnt6 Pde8b Cbs
Cpm Pitx2 Gstt1 Tmem171 Aldob Pcp4l1 Tsku Ly6g6c Sycn Vav3 Cox7a1 Cyp4f15 Pf4 Cubn Scin Slc22a1 Usp33 Acsm3 Dmpk Fmo1 Ddc Trpm6 Tspan6 Hsd3b3 Igkv4-59
Efna3 Qdpr Enpp5 Ugt2b36 Pdcd4 Abi3 Cnn1 Mep1a Tpm2 Hpgd Igk-V1 Hsd17b13 Ces1f Tmt1a3 Rnf2 Gde1 Aldh1a7 H1f2 Slc16a1 Scd1 Nqo1 Ces2b Cav1 Enpp2 Gal3st2
Actg2 Itga5 Slc35e3 Tex9 Bche Gm15446 Acsl1 Rhobtb3 Eno3 Prxl2a Slc17a4 Slc30a4 Sult1a1 Igkv19-93 Vldlr Ces2c Gja5 Rnf152 Rnf32 Auts2 Wfdc1 Nceh1 Ang Cipc Prcp
Cyp4b1 Hykk Ppargc1a Cyp2d26 Rundc3b Cbr3 Ckb Slc25a23 Chpt1 Fmo5 Postn Dnajb4 Tlr5 Gsta4 Nrep Gcnt3 Mtch2 Cirbp Ugt2b34 Tmt1a2 Insig1 Flna Glud1 Cbr4 Atp2b1
Acsl3 Tspan3 Hunk Pi4k2b Gstm6 Tns4 Retsat Itih5 Gab1 Gstm7 Mettl26 Ap1s3 Ehhadh Vstm5 Rasgef1b Aldh6a1 Ces2a Mir216b Adh5 Pnpo Srp54c Gnal Sparcl1 Selenop Gm1123
Vat1 Synpo2 Trp53inp1 Gnb5 Tmigd1 Hspb6 Alpi Ogn Ypel3 Pik3r3 Gpt Hao2 Gprc5a Lum Stk17b Gal3st2c Elapor1 Plekha1 Dpep1 Gstk1 Slc22a4 Hmgcs2 Mir680-2 Cbr1 Slc8a1
Clec2e Pck1 Akr1c19 Pcca Pgm5 Gpam Galm Phlpp2 Nts Mgll Fhl1 Vaultrc5 Adh1 Gstm3 Slc20a1 Slc16a9 Gpt2 Shisal1 Ca2 Slc30a10 Galc Hsd3b2 Ank3 Fabp2 Snrk
Atp13a3 Igkv4-68 Cd209f Sorbs2 Ugt8a Mfap5 Arhgap20 Cnksr3 Slc37a2 Cyp2c55 Acsf2 Cth Sult1c2 Gstm4 Ces1d Clca1 Dusp10 Cables1 Ces1e Cyp2d22 Thbs2 Eml1 Slc17a5 Pcp4 Maoa
Prnp Rgs5 Acss1 Ccdc66 Il15 Bkgd Myh11 Dnajb9 Cd59a Cdkn2b Dab2 Gstm1 Tspan2 Cda Synm Pls3 Retreg1 Ca3 Slc10a5 Atp2b4

Set: Salmonella enterica serovar Typhimurium_mouse_cecum_GDS4622_microbe:68
Study: GDS4622
